# CPC003 PC3 24H-phenformin hydrochloride-10.0

Organism: Homo sapiens
Source: Enrichr library LINCS L1000 Chem Pert
Set type: genes differentially expressed after treatment with a drug or compound
Resource: https://clue.io/

Up-regulated or higher (13):
HTR3A NRIP3 KIF22 BRF2 PTMA BRD3OS WASHC3 SEC63 TDRD3 CLCNKB MARS1 XRCC4 IL16

Down-regulated or lower (10):
- GAR1 (GAR1 ribonucleoprotein)
- GFAP (glial fibrillary acidic protein)
- HS3ST1 (heparan sulfate-glucosamine 3-sulfotransferase 1)
- ARL2BP (ARF like GTPase 2 binding protein)
- SESN1 (sestrin 1)
- HSP90AB1 (heat shock protein 90 alpha family class B member 1)
- PRB1 (proline rich protein BstNI subfamily 1)
- FAM120A (family with sequence similarity 120 member A)
- DNAJC4 (DnaJ heat shock protein family (Hsp40) member C4)
- BABAM2 (BRISC and BRCA1 A complex member 2)
